Organism: Mus musculus (genes given as human orthologs)
Source: ChEA3 benchmark signatures
Content: genes that go down after a single transcription factor is knocked out, knocked down or overexpressed (GEO study)

Genes (274):
CSF1 TMEM38A SELL NEAT1 PREB CLEC4D ERGIC1 MEFV IGFBP6 CCL4 SMPDL3B ISG15 PRR5L LST1 APOBEC1 CDK2AP2 SYN1 RRAS CX3CR1 CD300LD MRC1 B9D2 CSNK1E RETREG1 ACTB
ABI3 MRPS28 AXL AGPAT4 DUSP5 BCL3 MSRB1 BATF NLRC5 GCNT1 P2RY13 OAS2 ZDHHC9 FHOD1 ARRDC4 CD86 TGFB1 METRNL H2BC9 HPGD SEPHS2 SOCS3 CEBPB H2BC14 TMEM51
H2BC12 FGL2 GM2A TBX6 PPP1R15A TMEM109 TSPAN2 LY6E CTSZ ASB2 PLXNB2 NLRP12 NINJ1 AQP9 DCK ISYNA1 OSGIN1 ST3GAL6 ABHD4 ADGRE5 LGMN CXCR1 ATP1A1 RPL3L HMGCL
PDXP CD300A CASS4 KLHDC2 PICALM IRF5 ARFIP1 IL1B SLC11A1 RARA UGT1A10 SLC46A3 POU2F2 CYTIP MYL2 TLR6 PLEKHM3 PSAP SBNO2 BLCAP DENND3 C1QC MVP LSM10 OGT
HAUS8 RELB ABCG1 H4C9 LILRA6 FOXQ1 H2BC7 ZFP36L1 PLA2G7 DDIT3 SOAT2 SLC2A6 IP6K1 IL10RA TRPS1 ASPRV1 PLEKHO2 SERTAD3 KLF3 PLK3 ARHGAP18 AP5S1 H1-2 SEC14L1 BLOC1S2
BTG1 FYB1 ARG2 ZHX2 SPIC ITGB7 SELPLG LTB JUNB MYD88 TNNI2 IFITM1 LIPA VNN3P SPI1 EMILIN2 CENPV ICAM1 H2BC15 BST1 RSAD2 TXNIP ZC3H12D ULK1 CBX7
ISG20 TRIM26 MAP3K14 SRGN PNPLA2 IFIT3 LRRC25 CSF1R C1QA TMEM184B GPR146 CLEC7A STK40 THEMIS2 RGS2 ZBTB39 FCGR3A APOE DOCK2 TPM4 KRT86 CTC1 ENO3 ST8SIA4 TRPV2
ABCC3 SDC3 OASL C1QB PIP4K2A EGR2 CYTH3 CTSC ATF3 PPT1 IRF1 CKB FXYD5 RUFY4 IRF7 SLC2A1 DLEU2 FCGRT STK17B LGALS3BP NUAK2 CD74 RASA3 SCNN1A PID1
PLEK SORL1 ANKRD37 IL5 ITGA5 ELL SNAP23 LY96 CSF3R LY86 SMOX PIWIL2 HGSNAT NUPR1 ISCU H2BC11 XPO6 RTN4IP1 ST3GAL4 TMEM43 ING4 CARNS1 TNFAIP2 TGFBI TTYH3
PLD4 SLC25A33 IFIT2 SLCO2B1 CD274 MYADM CYP27A1 ATOX1 IL13RA1 ACOD1 TNFSF14 GCH1 OAT TGM1 ARID5A DUSP16 MARCKS UBE2O GBP3 HFE TPD52 SLC15A3 LAPTM4A HMOX1 CYRIA
CREG1 JAML TGM2 ERRFI1 CDC42EP2 CLEC4E SLC36A3 IFNGR1 SFXN5 LHX1 RNASE6 CHAC1 H2BC4 GNGT2 SGMS2 SLC39A4 MTA3 UPP1 H2BC6 PRRG2 P2RY6 SAMHD1 ADGRE1 FBXO31

Experiment: IRF8 KO MOUSE GSE39228 CREEDSID GENE 2195 DOWN
